Set: BRD-K94841585_-666_HEPG2_6.0_h_10.0_um
Species: Homo sapiens
Database: Harmonizome dataset LINCS L1000 CMAP Signatures of Differentially Expressed Genes for Small Molecules
Set type: small molecule perturbation
Association: gene-small molecule associations by differential expression of gene following small molecule perturbation
Measurement: gene expression by L1000 assay

Increased expression (35):
- KCNMA1 (potassium calcium-activated channel subfamily M alpha 1)
- NPTX2 (neuronal pentraxin 2)
- EIF5A (eukaryotic translation initiation factor 5A)
- TWIST1 (twist family bHLH transcription factor 1)
- CCL5 (C-C motif chemokine ligand 5)
- ACTC1 (actin alpha cardiac muscle 1)
- ADGRA2 (adhesion G protein-coupled receptor A2)
- PPP2R5E (protein phosphatase 2 regulatory subunit B'epsilon)
- MEF2C (myocyte enhancer factor 2C)
- CES1 (carboxylesterase 1)
- ITGA4 (integrin subunit alpha 4)
- NEB (nebulin)
- ADA2 (adenosine deaminase 2)
- 1060P11.3
- MEIS2 (Meis homeobox 2)
- PECAM1 (platelet and endothelial cell adhesion molecule 1)
- COL1A1 (collagen type I alpha 1 chain)
- SHB (SH2 domain containing adaptor protein B)
- IQGAP1 (IQ motif containing GTPase activating protein 1)
- SH3BGRL (SH3 domain binding glutamate rich protein like)
- IGFBP5 (insulin like growth factor binding protein 5)
- CD200 (CD200 molecule)
- CD36 (CD36 molecule (CD36 blood group))
- FGFR2 (fibroblast growth factor receptor 2)
- TPM1 (tropomyosin 1)
- ITPR1 (inositol 1,4,5-trisphosphate receptor type 1)
- NIBAN1 (niban apoptosis regulator 1)
- CCT2 (chaperonin containing TCP1 subunit 2)
- SLC16A1 (solute carrier family 16 member 1)
- PLVAP (plasmalemma vesicle associated protein)
- RCBTB2 (RCC1 and BTB domain containing protein 2)
- POSTN (periostin)
- CPE (carboxypeptidase E)
- COL9A2 (collagen type IX alpha 2 chain)
- DHX9 (DExH-box helicase 9)

Decreased expression (55):
DNAJC10, F3, TM4SF1, DST, POU2AF1, ACKR3, IGKV4-1, NFIB, CD59, PRKD3, CAST, TFPI, FGFR3, CTNNA1, CLIC4, PSMD2, YWHAE, TMT1A, PCSK1, PTGDS, ID1, ADD3, NEDD9, MT1X, ADIRF,
S100P, ZNF586, SASH1, KRT8, TJP2, GMDS, TSC22D1, SIK1, TACSTD2, NEAT1, SERPINB1, DNAJC12, ATP1B1, TCIM, AQP3, LXN, CLU, CALD1, ADGRG6, CXADR, HNRNPH1, SERPINB5, S100A9, CEACAM6, S100A12,
CCND2, SELENOP, PON2, MAP7, KRT7
